Silenced gene: ZNF888
Species: Homo sapiens
Database: CM4AI KOLF21J CRISPRi Gene Perturbation Atlas, Harmonizome

Up-regulated genes (241):
ACKR5, AMPD1, PECAM1, C11orf16, MAG, MNX1, TTF2, TMEM225B, DIO3, SERTM2, GUCY2F, ADRB1, SDK1, MYBPHL, ZNF713, DHH, IRX4, COL9A1, HEATR6, SPDEF, UCN, NUP210L, UBR5, SMIM35, GOLT1A,
AKR7L, CD200, COG8, SBSN, GUCY1A1, H2BC1, HSPA1A, KCNJ10, GFI1B, GALNT15, ITGA8, GRAP2, PCDHGA4, ARRDC3, ARL13A, ABCA12, GIMAP1, FNDC1, ITPKB, FOLR1, CHFR, COL11A2, QPCT, DCST2, SPCS3,
CACNG3, KLRF1, SUSD2, KRT14, TCERG1L, SPRR1B, ORM1, IRAK2, GPR20, DCAF8L2, CROCC2, DDN, ZFP62, NDUFA13, KCNA6, PCDHGC4, CSNK2A2IP, ZNF626, XCR1, PTGIR, HOPX, OR2AG1, ENTPD3, GJA10, BOLL,
HFM1, SLC6A1, ROPN1, PLAAT2, CREBL2, SLC38A8, VCX3B, KDM2B, DEFB108B, MYOCOS, IFNL3, RNF19B, SLC30A2, ORC3, DAND5, SDSL, SPATA4, GBP1, PARP3, CFAP184, OGDH, RGS9BP, FPR1, CDAN1, TM4SF20,
TG, LAMB3, CEACAM20, CALHM5, GJB1, C1orf162, ST6GALNAC1, ZC3H3, ADH1A, SMCR8, CFAP96, IRF4, CFH, CD27, DPPA3, OR52E5, SPHK1, LIMD1, VCX3A, SAA2, PODN, SLC24A2, OR52A5, PCK2, NMNAT1,
COL6A5, MAZ, IL22RA1, UBL4B, SLC6A12, RPA3, CUTC, BPIFB1, CD34, SLC7A4, NXPH4, IL16, DAW1, ANKRD2, CAPN6, CPLX3, FBXO21, PSMA8, CNTN6, PRSS22, PKP1, LOC124906010, CFB, GCN1, TGM7,
OR10A2, RBP4, PIP4P2, GALNTL5, BCL2L14, GFRAL, C2orf72, MUC6, COLEC10, ATP2B3, SRL, MATCAP2, SPATA9, ABCC12, ITIH3, EPX, SST, FAM186A, NLRP14, PNMA6F, C2CD4B, C8B, SERPINB10, PLIN4, PLEKHG7,
TBX15, TMEM114, HSPB1, LRRC25, PRDM16, PLA2G2A, CHST15, CUEDC1, DIRAS2, DGKQ, ASB9, OTOF, RERE, SULT6B1, FAM163A, CXCR4, LY6G5C, CSAG1, GCM1, CFP, LURAP1L, DSG3, IL18R1, PGM5, SLC26A4,
PRR22, CAPS, RAB39A, LCN12, SRP72, MIXL1, SPTBN2, SEPTIN4, CLEC19A, TMBIM4, CPPED1, APLN, C8orf48, USH1C, SPTSSA, BAHCC1, SHISA3, MLN, XKRX, TCAP, ZSCAN5B, SPINT3, CLEC4D, RAP1GAP2, FXYD2,
S100A5, PRH2, OR1B1, TSPAN32, ANKRD63, CYB561, SALL3, PCDH8, RIF1, LOC122526780, OR13H1, HPGD, SLC31A2, SERPINA11, OR2A5, PPARGC1B
